# LJP007 HT29 24H-GSK-1059615-1.11

Organism: Homo sapiens
Source: Enrichr library LINCS L1000 Chem Pert
Set type: genes differentially expressed after treatment with a drug or compound
Resource: https://clue.io/

Up-regulated or higher (86):
- ABCC3 (ATP binding cassette subfamily C member 3)
- AHR (aryl hydrocarbon receptor)
- ANXA4 (annexin A4)
- ASS1 (argininosuccinate synthase 1)
- ATP9A (ATPase phospholipid transporting 9A)
- AZU1 (azurocidin 1)
- BTG1 (BTG anti-proliferation factor 1)
- C14orf132 (chromosome 14 open reading frame 132)
- CCDC92 (coiled-coil domain containing 92)
- CD55 (CD55 molecule (Cromer blood group))
- CITED2 (Cbp/p300 interacting transactivator with ED-rich tail 2)
- CLEC11A (C-type lectin domain containing 11A)
- CNOT2 (CCR4-NOT transcription complex subunit 2)
- CTSA (cathepsin A)
- CTSG (cathepsin G)
- CYBA (cytochrome b-245 alpha chain)
- DEFB1 (defensin beta 1)
- DLK1 (delta like non-canonical Notch ligand 1)
- DNAJB2 (DnaJ heat shock protein family (Hsp40) member B2)
- EDN1 (endothelin 1)
- ERBB2 (erb-b2 receptor tyrosine kinase 2)
- ERBB3 (erb-b2 receptor tyrosine kinase 3)
- FOXO4 (forkhead box O4)
- GAS1 (growth arrest specific 1)
- GAS2 (growth arrest specific 2)
- GOLGA8A (golgin A8 family member A)
- GOLGA8H (golgin A8 family member H)
- GRAMD2B (GRAM domain containing 2B)
- GSN (gelsolin)
- GSTT1 (glutathione S-transferase theta 1)
- HEPH (hephaestin)
- HLA-B (major histocompatibility complex, class I, B)
- HLA-E (major histocompatibility complex, class I, E)
- HLA-F (major histocompatibility complex, class I, F)
- HLA-G (major histocompatibility complex, class I, G)
- HOOK2 (hook microtubule tethering protein 2)
- HOXA5 (homeobox A5)
- IDS (iduronate 2-sulfatase)
- IFI6 (interferon alpha inducible protein 6)
- IFITM1 (interferon induced transmembrane protein 1)
- IGBP1 (immunoglobulin binding protein 1)
- IGHD (immunoglobulin heavy constant delta)
- IGHM (immunoglobulin heavy constant mu)
- IGKV1-5 (immunoglobulin kappa variable 1-5)
- IGLJ3 (immunoglobulin lambda joining 3)
- INAVA (innate immunity activator)
- IRF9 (interferon regulatory factor 9)
- IRS2 (insulin receptor substrate 2)
- ISG15 (ISG15 ubiquitin like modifier)
- LGALS3 (galectin 3)
- LGALS3BP (galectin 3 binding protein)
- MARCKSL1 (MARCKS like 1)
- MINDY1 (MINDY lysine 48 deubiquitinase 1)
- MVP (major vault protein)
- NEAT1 (nuclear paraspeckle assembly transcript 1)
- NID1 (nidogen 1)
- NIPSNAP1 (nipsnap homolog 1)
- NOP53 (NOP53 ribosome biogenesis factor)
- NPTX2 (neuronal pentraxin 2)
- NR4A2 (nuclear receptor subfamily 4 group A member 2)
- ORAI3 (ORAI calcium release-activated calcium modulator 3)
- PBLD (phenazine biosynthesis like protein domain containing)
- PBXIP1 (PBX homeobox interacting protein 1)
- PDCD4 (programmed cell death 4)
- PDK4 (pyruvate dehydrogenase kinase 4)
- PEG3 (paternally expressed 3)
- PELI2 (pellino E3 ubiquitin protein ligase family member 2)
- PLAC8 (placenta associated 8)
- PLCB4 (phospholipase C beta 4)
- PROM1 (prominin 1)
- PTEN (phosphatase and tensin homolog)
- RAP1GAP (RAP1 GTPase activating protein)
- REG1A (regenerating family member 1 alpha)
- RETREG2 (reticulophagy regulator family member 2)
- SGK1 (serum/glucocorticoid regulated kinase 1)
- SH3BGRL (SH3 domain binding glutamate rich protein like)
- SLC3A1 (solute carrier family 3 member 1)
- SOX4 (SRY-box transcription factor 4)
- SPATA20 (spermatogenesis associated 20)
- SPINK1 (serine peptidase inhibitor Kazal type 1)
- STAT1 (signal transducer and activator of transcription 1)
- TOX (thymocyte selection associated high mobility group box)
- TPP1 (tripeptidyl peptidase 1)
- TRAPPC6A (trafficking protein particle complex subunit 6A)
- VGLL4 (vestigial like family member 4)
- WDTC1 (WD and tetratricopeptide repeats 1)

Down-regulated or lower (53):
SLC7A5, GRWD1, PLK1, CCL18, TUBB2A, FST, RRP15, DDX21, HMGB2, RAD51C, SRM, GLIPR1, ACSL1, GINS2, POLE2, DDX39A, TUSC3, F3, ODC1, FOSL1, QDPR, UBE2S, HBB, NPL, AQP3,
PNO1, LPL, PDLIM1, SLC35F2, KRT5, DNAJA3, ATP1B1, CTNNAL1, LMO3, KRT6A, CCNA2, CDC20, ARPP19, C7, S100A9, EFEMP1, COL4A6, NEK2, DDX10, RFC3, CDK1, NAT1, SCARB2, LPXN, EMP1,
GPR171, AUTS2, PPAT
